Organism: Homo sapiens
Source: Harmonizome dataset LINCS L1000 CMAP CRISPR Knockout Consensus Signatures
Set type: gene perturbation
Association: gene-gene associations by differential expression of gene A following perturbation of gene B
Measurement: gene expression by L1000 assay

Increased expression (250):
HERPUD1, HSPA1A, RGS5, LIMCH1, MAP7, NEFH, CCN2, TGM2, RFTN1, HK1, TIMP3, HLA-DQA1, CSRP2, RTN1, L1CAM, DDAH1, HSPB8, FIS1, ARHGAP29, MICAL1, CDH1, APOLD1, MBOAT7, CCNA2, ADGRF5,
KANK1, KRT7, COBL, NAV2, XIC, PPP1R15A, UBR4, ASAP2, HSPB1, OLFML2A, WASHC4, TACC2, IGF2BP3, PEG10, SORL1, LONP1, EPCAM, ZMIZ1, MYH10, GRIA2, POU2AF1, AMOTL2, CYB5R2, SIK1, GPRC5A,
DOCK9, RND3, SFRP4, DNAJB2, PRG2, CRYAB, MYOF, ASCL1, SEC14L1, LTBP2, TJP2, PTCH1, SPARC, EHD3, TUBB2B, GDPD5, MTCL1, NR4A1, GAB2, PIEZO1, PLXNB2, FXR1, ERBB2, TBC1D8, COL16A1,
PHIP, EXT1, TCTA, NT5E, DCLK1, HSPA6, PXDC1, AHSA1, SASH1, JUP, OSBPL10, ZBED2, CD44, DST, AUTS2, GPRC5B, TPPP3, SORBS2, CLDN4, SKIC2, NVL, RET, MAP7D1, RRBP1, ENTREP1,
WARS1, MYO6, HOXC10, PDGFRL, AFF1, GRN, ITSN2, DYNLL1, ISLR, NBPF10, SAMD4A, PER1, GPX3, WIF1, PLOD3, RFNG, KRT14, THBS2, MET, DDR2, ABCA2, KRT18, TARBP1, IRS2, DENND3,
ZDHHC11, PKD1P1, SNRNP70, ZNF395, SYNE1, SCPEP1, NEDD9, RAPSN, HMGA1, PIEZO2, MCCC1, NPIPA1, MSMB, LOXL2, BASP1, FOSB, ITIH5, SLC18A1, TSPYL5, STUB1, EML2, HSPG2, KLHL24, SCGB2A1, CLDN3,
SPG7, TPCN1, RAP1GAP2, NCOR2, BAZ2B, MGP, AMPD3, ZFAND5, MAT2A, ANGPTL4, ATP9A, TFPI2, ARID1A, ARHGAP17, DIPK1A, ZSCAN18, HSPA5, SYNGR3, OXTR, TRRAP, SMC1A, DEPP1, PLXND1, NINL, DACH1,
MFAP2, DUS1L, BCAT2, FASN, INA, ZIC1, SCD5, ARAP1, TBCD, TCF7L1, IRF6, COL9A2, UPF1, NOC2L, PPL, SYNE2, NDRG1, NMNAT2, STK10, ARHGEF1, TAC1, P2RX5, AMPD2, GAS6, SVIL,
RPRD2, PDZD2, ACADVL, DYNC1H1, RNF144A, YEATS2, LMO3, CRISPLD2, PNMA8A, KCNJ15, RHOB, RGS1, AKAP9, TACSTD2, FUS, AQP1, MYH11, ZBTB20, SV2C, ABCF3, SAFB2, HPCAL1, MYLK, ZFHX3, MNAT1,
COL11A1, FNBP1L, C3, PILRB, IDH3B, COL4A1, ABCA3, GOLGA8H, KRT23, RALGDS, FBLN1, SNAP25, NUDC, KAZN, CD79A, TTC39A, PTK2, HTATSF1, NEAT1, CTBP2, MCF2L, WDR7, RERE, GFOD1, MAST4

Decreased expression (250):
HPGD, HS2ST1, FABP5, AKR1B10, CD69, AK4, CA2, RPA3, HNMT, FGG, SERPINE2, GSTM3, MMP1, ADO, SPINK1, PLA2G2A, CASP7, APOB, APOC3, TMEM126B, EIF1AY, NAT1, S100A2, APOA1, REG1A,
CHAC1, RSL24D1, ASPH, YIPF5, CPVL, DEFA5, BCHE, TIMM22, DUOX2, ETFB, UBE2E3, SELENOT, SLC16A1, DMAC2L, COMMD10, SELENOP, SELENOF, THAP1, SLC7A11, TMEM14A, REG3A, MED28, KDM5D, CXCL3, RBM3,
HSD11B1, PRDX4, PITX1, TCF21, TFPI, POLE2, TSPAN6, MMP12, LSM5, CXCL6, HAT1, CSTA, RAB4A, SSBP2, ANXA10, S100A9, CXCL2, F3, TSPAN31, PSMB3, STEAP1, NDUFB6, SKIC8, GATA6, NDN,
GLRX3, CRK, FAM162A, GAS1, RPS5, GGH, SLN, LSM1, BCAP29, NDP, NSL1, RPS4Y1, DEFA6, RANBP1, HS3ST1, FOXF1, CLEC2B, HACD3, LGALS4, NXT2, ANXA5, CSRP3, THYN1, MOB4, JPT1,
SLC4A4, NUDT11, ATG5, TPRKB, FCGBP, RHOA, WT1, ATP5MG, ARID4A, GSTA1, ZCCHC10, CHPT1, F2R, AKR1C3, NRGN, LY6D, PPA2, ANAPC10, CCL13, HIGD1A, IL1R1, VBP1, TMEM38B, CGRRF1, PSMD10,
SDHAF3, MSMO1, NDUFA6, SERPINB5, LGALS13, SKP1, LY96, PTGS2, PPID, IGFBP2, TFF1, PRDX2, LYZ, KYNU, MED7, APOA2, GDE1, SKAP2, FABP1, DPYD, ADORA2B, PLGRKT, COMMD8, AFP, ZDHHC6,
SSBP1, EVI2A, WNT5A, MRPL42, GLIPR1, HP, LINC00623, SPINK2, ITM2A, UQCRC2, SPTSSA, MOCS2, APOBEC3G, MRPS16, FGB, DNAJC15, DDX3Y, GUCY2C, GPX2, NUSAP1, ELP5, PSMB4, KRT10, ID2, PEX2,
GPM6A, CD99, SRC, CD2, CASP4, PDCD10, GCNT3, PRKCB, MCTS1, NTS, PSMA6, ESD, CRIP1, ITGB3BP, KLRB1, SET, NDUFB5, CKS2, CEACAM5, TSPAN5, S100A10, CDCA4, GLUL, ARPP19, KMO,
MRPS30, CASP1, F2RL1, DAZAP2, COXFA4, CYP3A5, LAMTOR3, RMDN1, RPS27L, PEG3, RHOBTB3, ZNHIT3, EPHA4, TXNDC9, SDHD, C7, TMEM14B, ATP2B1, COPS4, H2BC12, XRCC4, GATM, POLE3, SAR1B, NPM3,
MAT2B, COX7B, EPS8L3, HOPX, AGT, MYCBP, POLR2K, RNASE1, CD52, CPD, TNFAIP8, TM4SF4, TFF2, MUC5B, MAGT1, CSPG5, HOXA5, DAD1, EGR2, GTF2A2, PRKAG2, FASTKD3, ID1, IQGAP2, CRIP2

Gene set: PDE3B
phosphodiesterase 3B, cGMP-inhibited.  (NCBI Entrez Gene Database, 5140)
Link: https://ncbi.nlm.nih.gov/gene/5140
